Gene list: LJP006 HA1E 24H-WYE-125132-1.11
Species: Homo sapiens
Database: Enrichr library LINCS L1000 Chem Pert
Set type: genes differentially expressed after treatment with a drug or compound
Resource: https://clue.io/

Up-regulated or higher (84):
TCF7L2, GREM2, DSP, IPO7, PIGP, CEP57, COL3A1, ST13, RPS14P3, EIF3F, GARRE1, ITGA6, IGBP1, CCNB1IP1, LETMD1, CD44, SFRP4, ID1, TCEA2, ADIRF, GALC, RPS6KA2, KIZ, CAMLG, CSNK2A2,
ANKRD36B, HMGA2, CHI3L1, LY75, NSA2, CXADR, EIF3L, RPS6KA5, PTCH1, ETHE1, HSD17B2, CIRBP, MAFF, UXT, BGN, GPX4, GPM6B, CTSK, EIF3G, IMPDH2, SOX4, FOXN3, MTMR11, HAUS4, IRS2,
EPCAM, QARS, NOP53, EPB41L4B, WDR13, RPS9, VPS51, ITGBL1, ZNF91, DACH1, ABCA1, RFNG, GADD45B, HEBP1, HSD17B11, SLC25A6, RPL36, CCDC85B, POSTN, ANK3, GSDMB, CEP68, PGLS, KRT20, AGAP1,
ZNF277, FEZ1, DKK3, SQSTM1, MGAT4B, CDT1, SNHG32, SULF1, ITGB4

Down-regulated or lower (115):
ACSL3, ADAMTS1, ADGRG1, ADI1, AK4, AKR1B10, ALDH1A1, ALDOC, AMMECR1, AQP3, ARF4, ARG2, AURKA, BAG2, BCAT1, BCHE, BNIP3, C7, CA12, CCL2, CCL20, CD47, CD58, CRNN, CTSC,
CTSZ, CYB5A, CYP51A1, DBI, DDIT4, DEFB1, DHCR24, DHCR7, DNM1L, EPHX1, FABP5, FADS1, FADS2, FAH, FAM162A, FASTKD5, FDFT1, GALNT2, GCLM, GPX3, H2BC12, HEXIM1, HMGCR, HMGCS1, HSPA5,
HSPB8, HYOU1, IDI1, IGFBP5, INSIG1, ITM2A, KDELR2, KRT4, LAPTM4B, LDLR, LRRC59, MAGED1, MAL, MARS1, ME1, MLLT11, MSMO1, MYCBP, NHERF1, P4HA1, P4HA2, PCOLCE2, PDIA6, PDZK1, PEG10,
PGC, PGK1, PGM1, PHGDH, PHLDA2, PIR, PKM, PLOD1, PLOD2, PON2, PPP1R3C, PYCR1, QPRT, RDH11, RHCG, RIT1, ROBO1, SCARB1, SCD, SDC2, SELENOT, SLC16A3, SLC7A5, SQLE, SRPRB,
SSR1, STC1, STK26, TFRC, TIMM17A, TMEM45A, TNFAIP3, TNFAIP8, TNS1, TSLIG3A, TUBA4A, UCHL1, UCHL3, VLDLR, XBP1
